Organism: Mus musculus (genes given as human orthologs)
Source: ChEA3 benchmark signatures
Content: genes that go up after a single transcription factor is knocked out, knocked down or overexpressed (GEO study)

Genes (259):
BCL7C, ZFR2, HP, NUCLEOLIN, SLC35E4, NEK7, HSP90B1, PABPC4, SLC1A5, EIF4A1, S100A11, RPL37, SLC25A17, ALDOA, GYS1, PFDN6, GSR, YBX1, PCNA, RPL23A, HPRT1, HSPH1, MYC, PTBP3, P2RX7,
SRRT, ANXA8, WDR74, RASA3, ARFGAP2, CAND1, COX7A2, TIMP1, CARM1, H19, CD164, SLIRP, ACBD6, RBM3, RANBP1, RPS26, MT1A, IL13RA1, WDR77, PHB2, IDH2, FSTL1, BZW2, FMR1, FRYL,
EIF3C, MAT2A, EWSR1, COL6A2, HSP90AA1, HSPA9, CD63, RPL39L, POSTN, ACTG1, MED27, CDO1, IL6ST, HNRNPD, GNG5, LAMB1, COL6A1, SLC2A1, FABP5, RPL13A, NPEPPS, PSMA3, RPL21, ATG4B, NAP1L1,
NNMT, COL3A1, NPM1, SERPINH1, RUVBL2, CCT7, ATP5F1A, ZFAND5, CASK, PTEN, TRIM28, CUL3, STIM1, NDUFB5, PCBP1, TMEM45A, FBLN2, EGLN1, LAMA4, ACLY, SOCS3, NDRG1, GAPDH, DFFA, MSN,
YBX3, JUNB, GHR, HDLBP, STIP1, YWHAG, PMP22, USP25, RPL41, SQLE, COL5A2, FAM162A, SLC44A1, ZFP36L1, LDHA, PGM2, FTH1, IL1R1, ATG12, TUBA1C, ADIPOR2, TSPAN4, SYPL1, TCTA, PFKL,
SF3A2, NUTF2, PGK1, MNDA, DDX51, DDX21, SCARB1, ATP1A1, CYCS, CXCL12, SNRPG, LAMP2, UGCG, FKBP1A, P4HA2, ARF1, HDGF, VARS1, ACSL1, GAS6, TCF19, DDX39B, HSPA5, RRBP1, AP1AR,
PNRC1, PLPP3, BPNT2, ARHGDIA, GAS5, ABHD5, PPP1R14B, LRRC59, RHOB, ID3, EIF5, HIBADH, TPI1, RPL36A, U2AF2, RBFOX2, BZW1, HSPA8, DDX3X, COPB2, PIM3, COG6, ATF4, IGF2, DLK1,
TNFRSF1A, LUM, PKM, FBL, MORF4L2, UBE2S, CAV1, PTPN1, SEC31A, BSG, RPS28, EID1, NPC2, PTX3, MAPK6, GGTA1P, RPL28, XDH, PDK1, COX6A1, HNRNPM, AK2, PCDHA11, PIGQ, ANP32B,
RBM17, EIF4A2, PHLDA1, SAA3P, NOP56, PSAT1, DCN, TMED2, PGAM1, CFL1, COL6A3, RCL1, PDHA1, CHTF8, HSPD1, RNF19B, RAN, HSPE1, PABPC1, PROS1, REV3L, NHP2, ANK3, LTBP4, P4HA1,
TSLIG3A, HNRNPA2B1, WDR1, WFDC12, MT2A, CDC42, HIF1A, OXCT1, TRA2B, XBP1, CCT8, EEF1A1, OSMR, NEK6, SRSF2, CCN5, HAS2, HMGN1, ACO2, IMPDH2, PCBP2, UCK2, CRTAP, ASNS, AP3S1,
RPS27A, ARL1, SNRPA, NOP58, CTPS1, APP, AGPAT5, EIF1, PTGES3

Experiment: EBF1 OE MOUSE GSE2192 CREEDSID GENE 858 UP
